BRD-K33868913
Homo sapiens, Harmonizome dataset LINCS L1000 CMAP Chemical Perturbation Consensus Signatures

Set type: small molecule perturbation
Association: gene-small molecule associations by differential expression of gene following small molecule perturbation
Measurement: gene expression by L1000 assay

Increased expression (55):
IKZF1, RPS5, DOP1B, ZNF556, TNFRSF13B, TPD52, H1-6, DOCK4, CHPT1, PPP3CA, SSH1, CD84, COPG1, CCDC86, ARMCX6, GRHL2, THEMIS2, RAPSN, SH3GLB1, THOC2, KCNMB3, ATRX, ARNT, ACSL3, PLA2G7,
UBXN2B, PRKACB, DHCR7, CDC42EP4, SLC16A6, PRSS1, ALCAM, GPR88, GYS1, ARID5B, CD101, SH2D3C, TNFSF11, ZKSCAN1, MYO5A, TBC1D9B, ETV1, C22orf31, SDS, RAB5B, FBXW11, BPY2, OR1F1, CNP, GP1BA,
ARHGAP22, DEPDC1B, MGAM, VPS37C, FLCN

Decreased expression (57):
- ABCF1 (ATP binding cassette subfamily F member 1)
- RHEBP1 (RHEB pseudogene 1)
- PAFAH1B1 (platelet activating factor acetylhydrolase 1b regulatory subunit 1)
- CCHCR1 (coiled-coil alpha-helical rod protein 1)
- SYNGR3 (synaptogyrin 3)
- PRPSAP2 (phosphoribosyl pyrophosphate synthetase associated protein 2)
- TBP (TATA-box binding protein)
- MTHFSD (methenyltetrahydrofolate synthetase domain containing)
- PRSS16 (serine protease 16)
- MAP2K4 (mitogen-activated protein kinase kinase 4)
- RAB22A (RAB22A, member RAS oncogene family)
- FAM184A (family with sequence similarity 184 member A)
- ELAVL2 (ELAV like RNA binding protein 2)
- PRODH (proline dehydrogenase 1)
- SEC31B (SEC31 homolog B, COPII component)
- TASP1 (taspase 1)
- HSPD1 (heat shock protein family D (Hsp60) member 1)
- POLR3D (RNA polymerase III subunit D)
- MDC1 (mediator of DNA damage checkpoint 1)
- COPS7A (COP9 signalosome subunit 7A)
- CALCOCO2 (calcium binding and coiled-coil domain 2)
- PCDHA2 (protocadherin alpha 2)
- RPL39L (ribosomal protein L39 like)
- MRPS18B (mitochondrial ribosomal protein S18B)
- RNF8 (ring finger protein 8)
- EBNA1BP2 (EBNA1 binding protein 2)
- MTCH1 (mitochondrial carrier 1)
- PPP1R11 (protein phosphatase 1 regulatory inhibitor subunit 11)
- DCAF1 (DDB1 and CUL4 associated factor 1)
- RBM23 (RNA binding motif protein 23)
- GCM1 (GCM transcription factor 1)
- CCT4 (chaperonin containing TCP1 subunit 4)
- CIAPIN1 (cytokine induced apoptosis inhibitor 1)
- LRCH1 (leucine rich repeats and calponin homology domain containing 1)
- FKBPL (FKBP prolyl isomerase like)
- ADH5 (alcohol dehydrogenase 5 (class III), chi polypeptide)
- NELFE (negative elongation factor complex member E)
- RGS3 (regulator of G protein signaling 3)
- CEP43 (centrosomal protein 43)
- COLEC10 (collectin subfamily member 10)
- RNASEL (ribonuclease L)
- RRAD (RRAD, Ras related glycolysis inhibitor and calcium channel regulator)
- SYT17 (synaptotagmin 17)
- TRDMT1 (tRNA aspartic acid methyltransferase 1)
- NKX2-1 (NK2 homeobox 1)
- MYOZ3 (myozenin 3)
- PPP4R3B (protein phosphatase 4 regulatory subunit 3B)
- SVEP1 (sushi, von Willebrand factor type A, EGF and pentraxin domain containing 1)
- PSMD4 (proteasome 26S subunit ubiquitin receptor, non-ATPase 4)
- PIGL (phosphatidylinositol glycan anchor biosynthesis class L)
- RPL41 (ribosomal protein L41)
- RAP1GAP2 (RAP1 GTPase activating protein 2)
- TSPAN9 (tetraspanin 9)
- PSMC6 (proteasome 26S subunit, ATPase 6)
- ZNF204P (zinc finger protein 204, pseudogene)
- ARPC5L (actin related protein 2/3 complex subunit 5 like)
- SEH1L (SEH1 like nucleoporin)
